Organism: Homo sapiens
Source: Harmonizome dataset LINCS L1000 CMAP Chemical Perturbation Consensus Signatures
Set type: small molecule perturbation
Association: gene-small molecule associations by differential expression of gene following small molecule perturbation
Measurement: gene expression by L1000 assay

Increased expression (218):
TSFM, RAB28, RTRAF, RBM6, NKTR, KCNK1, SIAH1, EPOR, DNAJC10, MAGEH1, ZBTB1, HIF1A, RBM7, RCHY1, SPG11, DCTN6, SLC30A9, MYC, POLI, CAPN7, NEAT1, MSANTD2, CRYZ, ARGLU1, BBIP1,
CHD9, RAB9A, MLLT10, HDGFL3, ALG13, AUH, IBTK, MGAT2, TMEM260, CLIP1, RHEBP1, MARCHF7, KIF14, AVIL, SCAMP1, TMEM135, ZZZ3, NMD3, SMAD4, AP5M1, SUPT7L, BAZ2B, SECISBP2, ZNF639, NSMCE4A,
VPS13C, SPART, IRS1, CDYL, PRKRA, ASXL2, RAB2A, BLTP1, LYPLA1, DLG1, UIMC1, SMC3, ZNF135, MCM2, ZMYND11, PPM1A, SMNDC1, CCNT2, KATNBL1, LAMTOR3, ERO1A, SUCLG2, NIPSNAP2, NOAZFP, NAA15,
FAM149B1, IVNS1ABP, SNX24, PHKB, FABP4, TINF2, PCNX4, RPS29, LRP12, TOGARAM1, FAS, PAIP1, KMT5B, BET1, BDH2, CD55, TGIF1, VEZF1, SAV1, ANAPC10, SNAPC1, COQ10B, RWDD3, GALK2, DUSP12,
NDUFAF1, C1D, TSC22D2, ABI1, HIKESHI, CTBS, SENP7, RPS7, BTN2A1, MATN2, RAP1A, YES1, ST3GAL6, ATRX, HNRNPDL, ZNF768, TSPAN31, SCCPDH, DUSP4, SPTLC1, PIGC, UFL1, EMC2, TTC33, CTAGE9,
TMEM33, TJP1, JRKL, METTL18, PMS1, UBE2K, STRN3, TFB2M, GATAD1, RDH11, MARCHF5, SLC38A6, SLC19A2, TIA1, RNF170, NEMF, RABGGTB, CREM, IPO5, L2HGDH, POLR2K, RHOQ, SCAF8, RAB1A, SNAPC3,
LUC7L2, SMAD5, FNDC3A, WDR48, TAB2, UPF3A, USO1, RPS3, TCERG1, FBXL4, MEX3C, MAGEA3, PRCP, GNAI3, ATF1, TMX1, LMBRD1, RUFY3, DNAAF2, PMPCB, NME7, BTN3A2, ACADM, TMED7, ZC3H7A,
RIT1, BACH1, OSBPL9, MLLT11, TRMT11, APOO, VPS13A, UBASH3A, HPRT1, RAB5A, SDHD, NFKBIA, GULP1, TM2D1, ADPRM, MON2, ATXN7, PSMA3, EXOC5, TCIM, METTL3, DYNC1LI2, BAG2, RPAP3, PTS,
LRRC40, BTG3, VCPKMT, SOS2, TVP23B, EXD2, RASAL2, ZNF493, TARS1, TTC28, CLK4, FZD6, CRBN, CYTIP, CD200, ZNF443, ECHDC1, FKBP3

Decreased expression (318):
PRPF6, PKMYT1, ANGPT4, OGFR, ADRM1, MAPK11, ZC3H3, WRAP53, SRPK3, REEP2, H1-3, MED9, SGTA, ABCB8, CD300C, GSK3A, ADAM11, HSPBP1, GALR3, SMAD5-AS1, YWHAH-AS1, DDX49, LMF2, SLC4A3, CENPA,
PITX3, MCAT, CCDC9, NCAPH2, POLD1, NOC2L, PPDPF, LMAN2L, ZGPAT, UBE2O, TUBGCP2, CEBPA, MAPK8IP2, NOC4L, RNF40, CTSW, HGH1, ZBTB48, ABCD1, SLC7A4, TECR, SOSTDC1, SCNM1, RBM42, GNAI2,
AHDC1, NUCB1, EEF1A2, SNRPA, MYL1, BAIAP2, FXYD1, CHRND, NACAD, SF3A2, PRKCE, FKBP8, PRKAR1B, FGFR4, SLC25A22, RNF2, LINC01587, PODXL2, CHST10, FSD1, C1orf35, SUPT5H, DPM2, H1-5, CACNG1,
PRDM12, KIRREL1, H1-4, SUPT6H, MBD3, BLM, KREMEN2, EMC9, H2AC18, CXXC1, TAB1, GRM2, RALY, ARHGEF4, FTSJ3, SLC16A3, PPP1R2C, RANGAP1, GPC1, NUP214, TTLL12, DCTN1, SLC29A3, INTS1, GRIN1,
WDR62, ABHD17A, TEF, PGPEP1, ZNF408, SURF2, CCNK, LAMC3, KRT85, ZFP36L1, HARS1, CHMP1A, GTF2A1, MAN1B1, DNAJC11, TPD52L2, TBL3, PLD3, FSHR, APOBR, CNP, ATOH1, SULT4A1, ARR3, E2F1,
HSF1, FLAD1, TRMT2A, SMPD2, TXN2, TRAF2, HIVEP3, CENPBD2P, PRR34, ADAMTS13, CLSTN1, CDC25A, OR10J1, SLC2A4RG, CRYGA, B3GALT5, CELSR3, CDON, KCNE1, SDHAF1, BSG, POLRMT, RHOG, MAP3K11, CNNM1,
CNN2, IRF3, ARFGAP3, PPP2R5D, XPO4, TIMP2, RPA2, CPNE7, MT1HL1, COASY, MAP3K10, TULP2, ADGRB2, ZMAT5, LYPLA2, FAM90A1, IRF2BP1, ATP2B3, THY1, SNTA1, YTHDF1, CDCA3, CEND1, TEAD4, UTF1,
NPBWR2, MKI67, POLE, GID8, CA5BP1, FANCC, XAB2, KIR3DL3, PRODH, NUBP2, NTN1, FZD9, AMBN, GNRH2, PTPA, MCHR1, CLTCL1, KHK, DSCR4, TRIM46, RECQL4, ABCC8, GP9, REEP4, SMARCB1,
BTNL2, CD2BP2, GPR50, TRABD, ADAP1, SZRD1, CCHCR1, MYBPH, PAK4, G6PC3, CHAF1A, LUZP4, TPRA1, A1CF, ATP5F1D, ZNF335, OTUB1, ARHGDIA, CPNE6, ROGDI, GTF3C4, PLXNB2, CNOT3, CTNNBL1, SGF29,
POR, ATP6V0C, DOK3, TYMP, TBX21, ST8SIA2, ASCL3, CA5A, DIDO1, BIK, ECE2, PRR5, ZNF324, REG1A, H2BC17, GRINA, TGFB1, LTB4R, SNAPC4, KLF15, EYA4, AP2S1, USP5, DDX56, EPHB4,
MAZ, DDX6, PSPN, CCNF, FUT6, LRTM1, DGKZ, HMGXB3, MLN, AEBP1, ACHE, DPEP2, CCNP, ABCA2, NCAPD2, SLC6A8, WNT3, ADTRP, LZTS1, FBXL6, NXPH3, MAP7D3, GTF2F1, EIF3B, SH3GL1,
RAB26, ZNF668, SLC9A1, PIAS4, LOC283683, SPHK1, TRIM28, CCR4, TRIM3, ASGR2, SPI1, KMT2B, FAM120C, RRP9, PPP6R3, TP53AIP1, RFWD3, KCNN1, HCRT, SRRT, NRBP1, SPAM1, MT1G, CYB561D2, CNR2,
ARMC7, TTC38, PLK1, TOMM40, PDLIM7, MAPK3, MAST1, PRSS50, P2RX2, ATAD3A, HGS, NPRL3, PTPN18, KIF22, LOXL3, SEC14L4, NCDN, B3GAT3

Gene list: BRD-K13646706
